Set: d-serine 71077 rat GSE10748 sample 3391
Species: Rattus norvegicus
Database: Enrichr library Drug Perturbations from GEO
Study: GSE10748
Set type: genes differentially expressed after treatment with a drug or compound
Resource: http://www.ncbi.nlm.nih.gov/geo/

Up-regulated or higher (357):
Syne1, Cadm1, Rpl15, Lrrc58, Ctss, Itm2c, Kcnc1, Ccn3, Uqcrc2, Mllt11, Prpf8, Mrfap1, Slc25a4, Cox14, Pin1, Sgk1, Got1, Ckb, Hipk1, Vip, Neurod1, Gabarapl2, Nsg1, Tmem35a, Itpr1,
Itih3, Rab28, Grcc10, Hectd4, Ndufb4, Cbln1, LOC290341, Map1b, Nell2, Pvalb, Cplx1, Sphkap, Aldoc, Rpl34, Slc25a3, Gabarapl1, Reln, Selenom, Gabra6, Ca8, Cap2, Ywhaq, Pax6, Rpl18, Serpini1,
Ppia, Atp5mg, Agap2, Stx7, Unc80, Prxl2a, Inpp4a, Plpp3, Uchl1, Rps8, Rpl27, Caly, Atp6v0c, Gapdh, Htra1, Hagh, Tsc22d3, Rpl3, Rnf227, Acsl3, Fam107a, Gpm6a, PMF31, Nalcn, Pja1,
Mfsd6, Hnrnpk, Cox5b, Mt2, Ptprr, Zcchc12, Crym, Ndufa12, Rps27a, Als2, Syt4, Plcxd3, Prnp, Tusc3, Hnrnpr, Btbd3, Camk2d, Bend6, Synpr, Cops6, Calm2, Hnrnpa0, Rpl29, Ets2, Mmd,
Btg1, Dnaja2, Tsg101, Fbxo34, Morf4l1, Paics, Rit2, Cnbp, Rpl17, Tpi1, Napb, Sptan1, Idi1, Atp5mc1, Nrsn1, Fkbp1a, Snrpd2, Rap1gap2, Astn1, Park7, Atp6v1e1, Atp5mk, Rps17, Ubc, Gda,
Tmem59l, Atp5pd, Chn2, Snap91, H3f3b, Rps7, Rbbp4, Ddn, Aifm3, Rps5, Disp2, Fam131b, Pdhb, Ccng2, Ap2m1, Psmc5, Ube2e3, Chchd10, Psmb4, Nap1l5, Fth1, Dtd1, Rps3a, Uqcrh, C1qbp,
Magee1, Gng13, Calb1, Sorl1, Atp5f1c, Cep20, Ctsb, Fstl5, Sez6, Ythdc1, Rps16, Foxg1, Rpl24, Ddx5, Rps15a, Chmp5, Cpeb4, Oaz1, Naca, Tyro3, Ndufc2, Ldha, Slc4a10, Nucleolin, Thtpa,
Tcp1, Etv1, Idh3g, Dpysl2, Eif4a2, Gprasp2, Tacc2, Arl6ip1, Sdha, Atp5f1a, Prkcg, Stx1b, Morf4l2, Ppp1ca, Slc1a3, Lmo4, Syt1, Schip1, Ppp1r17, Ap1s2, Itm2b, Stmn2, Hpcal1, Uqcrfs1, Tma7,
Pdyn, Hnrnpc, Gpi, Tecr, Rraga, Tm9sf2, Fbxw11, Snrpn, Sult1a1, Bcl6, Cyc1, Ywhah, Dynll2, Nedd4, Atp6v0d1, Ppp1r2, Scg5, Dgkz, Ywhaz, Meis2, Cycs, Rpl32, Ppa1, Rabac1, Ppp2cb,
mt-Co2, Ddx39b, En2, Cox7a2, Arxes1, Hspd1, Rpl10, Gabra1, Ndufa6, Rpl6, Chgb, Atxn10, Coa3, Selenow, Cnrip1, Ids, Rpl9, Fat2, Ndufs2, Rps15, Dbn1, Gnai1, Rps29, Hmgn2, Purg,
Cox4i1, Pkm, Commd3, Ndufab1, Rcn2, Selenop, Cltc, Ndufa2, Gng3, Cep19, Vdac1, Rpl27a, Scp2, Tmem178a, Maged1, Aldoa, Uqcrb, Wfs1, Tmem59, Slc25a5, Nnat, Htr2c, Elob, LOC683751, Resp18,
Pgrmc1, Rps10, Tmsb10, Dmxl2, Psap, Rbm3, Gria4, Scg3, Rpl7, Ndufa8, Pkig, Il16, Tagln3, Sumo2, Gpd1, Pfkp, mt-Nd1, Sumo1, Olfm3, Snca, Sfr1, Lage3, Hmgb1-ps33, Rps14, Tspyl1,
Vapa, Cfl1, Mpp3, Rtn1, Atp5f1b, Ptprn2, Rps2, Glul, Zcchc18, Pcp2, Cdk17, Tomm20, Rps23, Dnm1, Clstn1, Ndn, Adissp, Rps4x, Uba3, Ndufb11, Rps25, Gad1, Slc22a17, Cadps2, Rpl26,
Tmx4, Sugp2, Prune2, Ublcp1, Coxfa4, Tspyl4, Ociad1, Rtn3, Pan3, Pebp1, H1f0, Matr3, Pgam1, Ccni, Ndufa7, Pcbp2, Bcat1, Fat1, Sst, Nop10, Vsnl1, Rnf182, Eno2, Nbea, LOC100362049,
Mgst3, Hist3h2ba, Atp6v1a, Iscu, Rpl11, Atp1b2, Sybu

Down-regulated or lower (243):
Abi2 Actr3b Adgrl1 Alcam Anxa6 Aplp1 Apod Apoe App Aqp4 Arhgap5 Arpp19 Arpp21 Nat8l Atp1a2 Atp2b1 Atp5f1e Atp5mf Atp6v1d Atxn2 B2m Basp1 Bcas1 Bex3 Brsk1
Calm1 Calr Camk2a Camk2g Camk2n1 Camta1 Cbx6 Cck Ccp110 Cd81 Cdr2 Chn1 Chst1 Ckmt1 Cldn11 Clu Cnih2 Cnp Coch Col3a1 Cox17 Cox7b Cpe Csrp1 Cttnbp2
Cyp46a1 Cyp51 Dbndd2 Ddah1 Elavl2 Enoph1 Enpp2 Epb41l2 Epha4 Ermn Evi2a Fa2h Fads1 Fgfrl1 Ftl1 G6pd Gabra2 Gde1 Gfap Gltp Glud1 Gnas Gpr37 Gpr88 Gpx1
Grm3 Gsta1 Gstp1 HBA1 Hbb-b1 Hmgcs1 Hnrnpl Hpca Hsp90aa1 Hsp90ab1 Hspa12a Hsph1 Ifi27 Igfbp7 Ildr2 Ina Inf2 Kif5c Kras Lamp2 Ldhb Lhx2 Lingo1 Litaf C8h11orf87
Hbbl1 Eef1a1l2 Smim30l1 LOC100363838 Sox2 LOC100912222 Rpl37a-ps12 Zfp106 Cox6b1 Hbb-bt Lpar1 Mag Map1a Map1lc3a Marcksl1 Mat2b Mbp Mef2c Mgll Mgp Mobp Mog Msmo1 mt-Nd2 mt-Nd3
Mt3 Napa Ncdn Ndfip2 Ndufa1 Ndufb9 Nefl Nek7 Ngef Npc2 Ca2 Nrgn Nsmf Nudt4 Nxf1 Olfm1 Omg Opalin Otud5 Oxr1 Pcdh9 Pcdhga1 Pcp4 Pde10a Pde2a
Phactr1 Phldb3 Pja2 Plekhb1 Pllp Plp1 Pmch Pmepa1 Ppp1r1b Ppp2r2b Ppp3ca Prkcd Ptgds Ptma Ptn Ptpmt1 Ptprd Qdpr Qki R3hdm1 Rala Ranbp3 Rapgef4 Rasd2 Rbfox1
Rexo2 Rgs4 Rgs7 Rnd2 Rnf44 Rpl22 Rpl28 Rpl31 Rpl37 Rpl8 Rplp1 Rps18 Rsrp1 Rtn4 Satb1 Scd Scn1a Scn1b Scn4b Septin5 Serbp1 Set Sfxn5 Skil Slc17a6
Slc24a2 Slc38a2 Slc7a11 SLCO1A2 Slco1c1 Snap25 Snrpg Sorbs2 Sparcl1 Spock3 Srrm2 Stmn1 Stmn4 Sv2b Syp Tf Thoc5 Thsd7a Tmem14a Tmem176b Tmem47 Tmsb4x Tppp Trak2 Ttll7
Ttr Tuba1c Tuba4a Tubb5 Tubb2a Tubb4b Txn1 Ubb Ubl3 Uqcr11 Vash1 Vim Vwf Ybx1 Zc3h15 Zdhhc20 Zfp365 Zfp36l1
